Organism: Homo sapiens
Source: Harmonizome dataset Tahoe Therapeutics Tahoe 100M Perturbation Atlas
Set type: drug perturbation
Association: gene-drug perturbation associations by differential expression of gene following drug perturbation
Measurement: gene expression by RNA-seq

Increased expression (100):
- EGFR (epidermal growth factor receptor)
- CYP24A1 (cytochrome P450 family 24 subfamily A member 1)
- HSP90B1 (heat shock protein 90 beta family member 1)
- FAM13A (family with sequence similarity 13 member A)
- GULP1 (GULP PTB domain containing engulfment adaptor 1)
- MCTP1 (multiple C2 and transmembrane domain containing 1)
- LAMC2 (laminin subunit gamma 2)
- NAMPT (nicotinamide phosphoribosyltransferase)
- RPS3 (ribosomal protein S3)
- THSD4 (thrombospondin type 1 domain containing 4)
- SMAD3 (SMAD family member 3)
- TBC1D22A (TBC1 domain family member 22A)
- FNIP1 (folliculin interacting protein 1)
- LAMB3 (laminin subunit beta 3)
- FNDC3B (fibronectin type III domain containing 3B)
- SQSTM1 (sequestosome 1)
- TPT1 (tumor protein, translationally-controlled 1)
- ERRFI1 (ERBB receptor feedback inhibitor 1)
- GBE1 (1,4-alpha-glucan branching enzyme 1)
- PTMA (prothymosin alpha)
- NGLY1 (N-glycanase 1)
- SOD2 (superoxide dismutase 2)
- CD163L1 (CD163 molecule like 1)
- MYH9 (myosin heavy chain 9)
- SHANK2 (SH3 and multiple ankyrin repeat domains 2)
- ITGA2 (integrin subunit alpha 2)
- SPIRE1 (spire type actin nucleation factor 1)
- STAT1 (signal transducer and activator of transcription 1)
- SEMA4B (semaphorin 4B)
- ZMYND8 (zinc finger MYND-type containing 8)
- KCNMA1 (potassium calcium-activated channel subfamily M alpha 1)
- DDX17 (DEAD-box helicase 17)
- MACF1 (microtubule actin crosslinking factor 1)
- UVRAG (UV radiation resistance associated)
- BACE2 (beta-secretase 2)
- KTN1 (kinectin 1)
- NDRG1 (N-myc downstream regulated 1)
- MAP4K4 (mitogen-activated protein kinase kinase kinase kinase 4)
- CANX (calnexin)
- P4HA1 (prolyl 4-hydroxylase subunit alpha 1)
- KDM3A (lysine demethylase 3A)
- BNIP3L (BCL2 interacting protein 3 like)
- MT2A (metallothionein 2A)
- ANKRD12 (ankyrin repeat domain 12)
- TPD52 (tumor protein D52)
- ANKRD11 (ankyrin repeat domain 11)
- ITSN2 (intersectin 2)
- PRRC2C (proline rich coiled-coil 2C)
- CDCP1 (CUB domain containing protein 1)
- KANSL1 (KAT8 regulatory NSL complex subunit 1)
- CAMTA1 (calmodulin binding transcription activator 1)
- EIF1 (eukaryotic translation initiation factor 1)
- TRPM7 (transient receptor potential cation channel subfamily M member 7)
- TNIP1 (TNFAIP3 interacting protein 1)
- HECTD1 (HECT domain E3 ubiquitin protein ligase 1)
- CTTN (cortactin)
- PPP6R3 (protein phosphatase 6 regulatory subunit 3)
- GRB10 (growth factor receptor bound protein 10)
- GOLGB1 (golgin B1)
- HOOK2 (hook microtubule tethering protein 2)
- ARRDC3 (arrestin domain containing 3)
- DYNC1H1 (dynein cytoplasmic 1 heavy chain 1)
- DYRK1A (dual specificity tyrosine phosphorylation regulated kinase 1A)
- NIPBL (NIPBL cohesin loading factor)
- ZNF292 (zinc finger protein 292)
- MXI1 (MAX interactor 1, dimerization protein)
- SPTBN1 (spectrin beta, non-erythrocytic 1)
- PITPNC1 (phosphatidylinositol transfer protein cytoplasmic 1)
- NPM1 (nucleophosmin 1)
- CEMIP (cell migration inducing hyaluronidase 1)
- SEC61G (SEC61 translocon subunit gamma)
- ITGB1 (integrin subunit beta 1)
- DNAJC3 (DnaJ heat shock protein family (Hsp40) member C3)
- HSP90AB1 (heat shock protein 90 alpha family class B member 1)
- HSPA8 (heat shock protein family A (Hsp70) member 8)
- SHB (SH2 domain containing adaptor protein B)
- RPS6 (ribosomal protein S6)
- HYOU1 (hypoxia up-regulated 1)
- UBC (ubiquitin C)
- PTPRJ (protein tyrosine phosphatase receptor type J)
- CAPZA2 (capping actin protein of muscle Z-line subunit alpha 2)
- SDC4 (syndecan 4)
- ASPH (aspartate beta-hydroxylase)
- RAD51B (RAD51 paralog B)
- RICTOR (RPTOR independent companion of MTOR complex 2)
- STAG2 (STAG2 cohesin complex component)
- B2M (beta-2-microglobulin)
- LANCL2 (LanC like glutathione S-transferase 2)
- EIF4A2 (eukaryotic translation initiation factor 4A2)
- GOLGA4 (golgin A4)
- SFTPA2 (surfactant protein A2)
- NAP1L1 (nucleosome assembly protein 1 like 1)
- RPL4 (ribosomal protein L4)
- KMT2E (lysine methyltransferase 2E (inactive))
- RPL11 (ribosomal protein L11)
- RSL1D1 (ribosomal L1 domain containing 1)
- RALGAPA2 (Ral GTPase activating protein catalytic subunit alpha 2)
- ENO1 (enolase 1)
- HDLBP (high density lipoprotein binding protein)
- TMF1 (TATA element modulatory factor 1)

Decreased expression (100):
GAPDH, SEMA3C, PHLDA1, TXNRD1, FTH1, ARIH1, CAV1, ERO1A, PTPRM, PKM, NABP1, EGR1, VCL, OSMR, CES1, ANXA2, LRP1B, PHLDB2, CEACAM6, SLC7A11, SCEL, LOC112694756, TES, LAMA4, IGFBP3,
TMSB10, PM20D1, FZR1, GCLC, INTS6, TJP1, PDLIM5, MYO1E, AKR1C1, GSK3B, GPRC5A, ST14, RAB10, NSUN6, VMP1, BLZF1, RAB27B, NBEAL1, ZSWIM6, OCLN, MACC1, EXT1, PIK3R3, ARL5B, PDE4D,
AP1G1, PATJ, MCU, MGAT4C, MAP7, TSC22D2, NTN4, P4HB, ARHGEF12, KRT8, PRKCA, CSNK1A1, ATP1B3, MTHFD2L, TENT5A, ARHGAP32, TMTC2, EZR, CNOT1, RCOR1, SIK3, ABLIM1, SCLT1, ADAM9, RAP2B,
CCSER1, CCNL1, STRN3, PTEN, AP1S3, NR4A1, ROBO1, FRMD4B, SYAP1, SEC31A, NHS, HMGCS1, ATP11A, DSCAM, MGST1, CNTN1, OXSR1, CAPZB, IGFBP5, TRAPPC9, CST3, NF1, USP34, SLC12A2, CCND1

Gene set: Larotrectinib sulfate_NCI-H1573
Larotrectinib sulfate perturbation in NCI-H1573 cell line (Tahoe Therapeutics)
